Gene set: LY-294002-1157
Species: Homo sapiens
Database: Enrichr library Old CMAP
Set type: genes differentially expressed after treatment with a drug or compound
Resource: http://www.broadinstitute.org/cmap/

Up-regulated or higher (100):
SLC29A1 H2AC11 DRD2 DNAJA4 KLF6 ARNT TUBGCP2 F5 GCAT PIGO MFN1 TEX261 EEF2KMT LIMD1 PBXIP1 LOC390998 UBOX5 PLCB1 THRB SOS2 TBX6 STK3 TMEM231 ZNF232 PRKAB1
TLR1 APLP2 VPS13B BCKDHB H4C5 SLC7A7 CD300C CIAO3 UNC119 FNTB STK4 MAP2K4 EXTL3 GSDMD UNC5C TRIM25 GAMT GAS7 CD82 NFATC4 HYI BIN3-IT1 TPMT CREM MID2
HPGDS INCENP IP6K1 ZNF93 MPPE1 PBX2 CD84 SH3BP2 GDAP1 KANSL1L PLEKHM1 ZBTB22 MRM1 TCP11L1 MMP3 PTPN11 MRNIP PHTF2 ZNF428 SRSF1 HLA-DRB1 EFNB3 RBM42 TMOD1 N4BP2L2-IT2
ZNF224 DGCR8 INPP5E HCFC2 ABCC6 CNOT9 CTNND1 EFEMP2 PPP1R3D MAP2K6 SULT1A2 ARID4B PIP5K1A FGFBP1 SOS1 GK ACOX3 STAT5B WIPI2 HNRNPH1 CAMSAP1 CATSPERZ PTK2 RPS6KA4 RBFOX2

Down-regulated or lower (100):
- ALG3 (ALG3 alpha-1,3- mannosyltransferase)
- ANKRD13C-DT (ANKRD13C divergent transcript)
- AP1G2 (adaptor related protein complex 1 subunit gamma 2)
- ARAP1 (ArfGAP with RhoGAP domain, ankyrin repeat and PH domain 1)
- ARMC7 (armadillo repeat containing 7)
- BBS10 (Bardet-Biedl syndrome 10)
- BST1 (bone marrow stromal cell antigen 1)
- CA5BP1 (carbonic anhydrase 5B pseudogene 1)
- CAPN1 (calpain 1)
- CAPN15 (calpain 15)
- CBX4 (chromobox 4)
- CCDC25 (coiled-coil domain containing 25)
- CCNJ (cyclin J)
- CHAC1 (ChaC glutathione specific gamma-glutamylcyclotransferase 1)
- CHMP1A (charged multivesicular body protein 1A)
- CHMP6 (charged multivesicular body protein 6)
- CLN6 (CLN6 transmembrane ER protein)
- CLTCL1 (clathrin heavy chain like 1)
- CPSF7 (cleavage and polyadenylation specific factor 7)
- CREB3 (cAMP responsive element binding protein 3)
- CSF1R (colony stimulating factor 1 receptor)
- DENND1C (DENN domain containing 1C)
- DHRS3 (dehydrogenase/reductase 3)
- DPM3 (dolichyl-phosphate mannosyltransferase subunit 3, regulatory)
- EDC4 (enhancer of mRNA decapping 4)
- ERCC2 (ERCC excision repair 2, TFIIH core complex helicase subunit)
- FAM222B (family with sequence similarity 222 member B)
- FAM53B (family with sequence similarity 53 member B)
- FANCC (FA complementation group C)
- FBRS (fibrosin)
- G6PD (glucose-6-phosphate dehydrogenase)
- GPR27 (G protein-coupled receptor 27)
- GPR85 (G protein-coupled receptor 85)
- GSTCD (glutathione S-transferase C-terminal domain containing)
- H1-4 (H1.4 linker histone, cluster member)
- HDAC5 (histone deacetylase 5)
- IFT81 (intraflagellar transport 81)
- IL4R (interleukin 4 receptor)
- INPPL1 (inositol polyphosphate phosphatase like 1)
- JMJD4 (jumonji domain containing 4)
- KAT2A (lysine acetyltransferase 2A)
- KDM5C (lysine demethylase 5C)
- KLF2 (KLF transcription factor 2)
- LDAF1 (lipid droplet assembly factor 1)
- LOC285830
- LRRK1 (leucine rich repeat kinase 1)
- MACF1 (microtubule actin crosslinking factor 1)
- MAP1S (microtubule associated protein 1S)
- MAST3 (microtubule associated serine/threonine kinase 3)
- MATK (megakaryocyte-associated tyrosine kinase)
- MCTP2 (multiple C2 and transmembrane domain containing 2)
- METTL1 (methyltransferase 1, tRNA methylguanosine)
- MON1B (MON1 vesicular trafficking associated B)
- NFIL3 (nuclear factor, interleukin 3 regulated)
- NOL6 (nucleolar protein 6)
- OCEL1 (occludin/ELL domain containing 1)
- OTUD3 (OTU deubiquitinase 3)
- P2RY6 (pyrimidinergic receptor P2Y6)
- PBLD (phenazine biosynthesis like protein domain containing)
- PCYT2 (phosphate cytidylyltransferase 2, ethanolamine)
- PELP1 (proline, glutamate and leucine rich protein 1)
- PNOC (prepronociceptin)
- POLR3F (RNA polymerase III subunit F)
- PPP4R3B (protein phosphatase 4 regulatory subunit 3B)
- PRKCZ (protein kinase C zeta)
- RASSF1 (Ras association domain family member 1)
- RHOF (ras homolog family member F, filopodia associated)
- RPAP1 (RNA polymerase II associated protein 1)
- RPL23AP7 (ribosomal protein L23a pseudogene 7)
- RRP1 (ribosomal RNA processing 1)
- RTL8C (retrotransposon Gag like 8C)
- RWDD2A (RWD domain containing 2A)
- SIPA1 (signal-induced proliferation-associated 1)
- SLC38A12 (solute carrier family 38 member 12)
- SLC50A1 (solute carrier family 50 member 1)
- SNORA21 (small nucleolar RNA, H/ACA box 21)
- SPATA2L (spermatogenesis associated 2 like)
- SPATA7 (spermatogenesis associated 7)
- SREK1IP1 (SREK1 interacting protein 1)
- STAG3L1 (STAG3 cohesin complex component like 1 (pseudogene))
- STBD1 (starch binding domain 1)
- STIM1 (stromal interaction molecule 1)
- TEDC2 (tubulin epsilon and delta complex 2)
- TERT (telomerase reverse transcriptase)
- TESK2 (testis associated actin remodelling kinase 2)
- TINF2 (TERF1 interacting nuclear factor 2)
- TLN1 (talin 1)
- TMBIM1 (transmembrane BAX inhibitor motif containing 1)
- TRAC (T cell receptor alpha constant)
- TROAP (trophinin associated protein)
- TSPYL2 (TSPY like 2)
- UBQLN4 (ubiquilin 4)
- ULK1 (unc-51 like autophagy activating kinase 1)
- VPS39 (VPS39 subunit of HOPS complex)
- WBP2 (WW domain binding protein 2)
- ZBED1 (zinc finger BED-type containing 1)
- ZDHHC11 (zDHHC palmitoyltransferase 11)
- ZDHHC18 (zDHHC palmitoyltransferase 18)
- ZFYVE16 (zinc finger FYVE-type containing 16)
- ZNF813 (zinc finger protein 813)
